GIGYF2
Homo sapiens, CM4AI KOLF21J CRISPRi Gene Perturbation Atlas, Harmonizome

Up-regulated genes (301):
MS4A6E, C8orf74, STRIT1, SCN2A, VIRMA, PEAR1, PDXK, SCIN, GABRD, NR1I3, H2BC17, PDE11A, NPBWR1, ELAVL3, RTN4IP1, TNNI1, UBA2, TNFRSF19, GRM3, MZB1, CLEC7A, DDO, DRC1, CHRNE, OPN1SW,
KCNT1, DNAH12, TMEM31, BTG3, NOS2, CAVIN2, RPGRIP1L, C2CD4D, APOB, GALNT13, AKAP12, S100A14, TPPP, ZNF823, CYP2C19, ADAMTS20, PCDHGB3, ADAMTSL2, MRPS5, SNRNP48, ADAD2, PCDH17, MEOX2, RBM20, RPL3L,
PCP4L1, NGDN, PEX12, PLA2G12B, CEL, SCNN1G, RASSF6, ARSD, RHCE, TACR2, ERAP2, TSSK6, PDE7B, PYGM, NMUR1, OR1F1, ZNF350, RAD54L2, ZNF705D, MS4A5, MAMLD1, GPR151, TBC1D28, SPDYC, HEATR6,
CABP4, BAHCC1, SLC16A6, TTC9B, REELD1, GSTT2, CSNK2A2IP, ATP13A5, CSF1, BDH1, C3orf22, AGO3, RBBP8, FAM222A, MLN, GYPE, SH3GL3, FCGR2A, ZMAT5, SPMIP10, TMEM240, TTC39B, FLNC, ICAM2, TEX29,
PRM1, APLF, SLC5A11, HCRTR2, TFAP2A, TLNRD1, TUBA4B, PLA2G5, TFB2M, PARVB, RAB6D, ABCD1, OMG, FCGBP, LAMA2, ADAP1, FOXP3, TIE1, HGD, ZC3H11A, EFCC1, DDX55, SPRN, KIAA2012, IFITM10,
UTP6, SIDT1, TERB1, CERKL, ZNF492, GPR75-ASB3, TAF5L, NPIPB8, FOSB, KRT86, CX3CL1, MGAM, COX6A2, CARD9, ZBTB14, PTMS, ZNF750, C11orf86, CCDC62, ABI1, PRR19, FGFBP2, NRN1, TMEM132E, ANGPTL7,
EIF3M, RSPH1, FAM229B, REN, ASB4, LRP1B, LHX5, CACNA1S, UNC93A, TRPV6, AMDHD1, H2BC8, ZAN, COX7A1, OCA2, DAAM1, GARIN2, BTN1A1, KLK12, SIX1, PHETA2, MLANA, MYOT, CYP2J2, CNTN2,
RIPPLY2, HLA-G, PCDHGA9, BTK, ACTL10, GOLGA6B, ARHGAP40, OR6B1, LRRTM1, NR4A3, CDC7, RAB2A, SLITRK1, BAX, FAM167A, SACK1A, AOC3, CTAGE4, ITGBL1, FSHR, NDUFA9, ZFP1, SDSL, ADTRP, LRRIQ4,
INHBC, OR9H1, GSTA1, IHO1, ELOA2, KCNA3, TRPV3, HHEX, ACAA1, CLCN7, IMPG2, NUTM2G, CRYBG2, MYL5, LY6K, TMEM190, SLC1A7, VSIR, ESPNL, MKRN2, ATOH8, SERTM2, ADGRE2, LRRC1, TMPRSS11A,
NPR1, OR13G1, BRAF, ZBTB42, GDAP1L1, POTEE, OR56A4, RNF133, SCAF4, FKBP14, TXNDC5, TCAP, SPINT4, TFEC, AANAT, GATA3, SPMIP7, RFX6, RIPK2, AZIN2, TRDN, CT55, FITM2, TMEM14B, TNFRSF13C,
FGF20, ACSM1, EOMES, CELA3B, RBP4, DGUOK, NTSR2, SLA, IRX5, SCGB3A1, DNAH14, DNAAF8, MYH13, MRPS30, NPIPB5, CNTN3, ANO3, SH3YL1, BIN2, MAP1LC3C, SFRP2, LRRC15, GALNT15, UTS2B, SNTN,
SPATA4, MEIG1, SELENOV, MID2, ACOT12, LIPH, RASSF5, SRPK1, FNDC1, GASK1B, PRSS53, PARP3, MEP1B, VAT1L, SP5, IGIP, RGR, MYH7B, IFRD2, FAM177B, PASD1, TMC2, DRD3, LRRC4C, DHX37,
FMR1NB
